procaine-5430
Homo sapiens, Harmonizome dataset CMAP Signatures of Differentially Expressed Genes for Small Molecules

Set type: small molecule perturbation
Association: gene-small molecule associations by differential expression of gene following small molecule perturbation
Measurement: gene expression by microarray

Increased expression (100):
RUNX1 FADS3 SPTAN1 FBXW7 UBXN1 SLCO1C1 CORO2B ZFP64 OSBP2 SLC22A14 ZXDB EFEMP2 CR1 C5AR1 LOC79999 GJA4 ADGRG3 CEL CD6 NF1 UPK3B PYHIN1 VN1R1 LMF2 FOXG1
PTGER3 ZZEF1 PLXNC1 DUSP1 TGM1 PI15 RIMS3 OTOR CLEC4E HS3ST2 PROC TMBIM1 HSPA12A CACNG1 CHRNA3 LOC100129648 VWA5A MADCAM1 COMT SLC16A5 REM1 SERPINA1 CYP24A1 ARNT ZFP2
CADM3 PPFIBP2 NUP88 TMOD2 MSI1 CALD1 TASL PCDH11Y MYH14 PLTP ELL2 TMEM176A ABCA7 EHD2 S100A7 PPP4R4 AP3B2 HSD17B3 SPOCK3 ARK2N SERPINF1 CLDN17 DDX3Y TMEM212 EML2
CHRNA4 MYL10 KDM4B MAP3K13 SZT2 HBB BMP8A CLSPN UTRN SLC43A3 IL20RA CD70 ADD2 FBLN1 GH1 ZNF132 PTPN11 MYL4 AVPR1A A4GNT N4BP2L1 NRP2 MRPL20 NFATC1 ABL2

Decreased expression (97):
- PRKCE (protein kinase C epsilon)
- IRF2BP1 (interferon regulatory factor 2 binding protein 1)
- C2orf68 (chromosome 2 open reading frame 68)
- H4C3 (H4 clustered histone 3)
- MRPL41 (mitochondrial ribosomal protein L41)
- MITF (melanocyte inducing transcription factor)
- C8ORF60
- YEATS4 (YEATS domain containing 4)
- LINC00597 (long independently transcribed non-coding RNA 597)
- RIN1 (Ras and Rab interactor 1)
- TTC33 (tetratricopeptide repeat domain 33)
- TRPV6 (transient receptor potential cation channel subfamily V member 6)
- IGFBP6 (insulin like growth factor binding protein 6)
- ANP32A-IT1 (ANP32A intronic transcript 1)
- SP1 (Sp1 transcription factor)
- FMO4 (flavin containing dimethylaniline monoxygenase 4)
- CA11 (carbonic anhydrase 11 (inactive))
- MAP3K14 (mitogen-activated protein kinase kinase kinase 14)
- H2AC14 (H2A clustered histone 14)
- NPFFR1 (neuropeptide FF receptor 1)
- PLA2G3 (phospholipase A2 group III)
- NIPAL2 (NIPA like domain containing 2)
- SLC44A1 (solute carrier family 44 member 1)
- C10orf95 (chromosome 10 open reading frame 95)
- SMARCD1 (SWI/SNF related BAF chromatin remodeling complex subunit D1)
- H4C1 (H4 clustered histone 1)
- IFT70A (intraflagellar transport 70A)
- RPL10L (ribosomal protein L10 like)
- MAGI1 (membrane associated guanylate kinase, WW and PDZ domain containing 1)
- GPR19 (G protein-coupled receptor 19)
- TBC1D19 (TBC1 domain family member 19)
- STEAP4 (STEAP4 metalloreductase)
- CD82 (CD82 molecule)
- POLL (DNA polymerase lambda)
- AKR1B1 (aldo-keto reductase family 1 member B)
- PRRG2 (proline rich and Gla domain 2)
- MAP3K1 (mitogen-activated protein kinase kinase kinase 1)
- MINDY3 (MINDY lysine 48 deubiquitinase 3)
- SEMA4D (semaphorin 4D)
- KLHL28 (kelch like family member 28)
- MRPS18C (mitochondrial ribosomal protein S18C)
- PKD2 (polycystin 2, transient receptor potential cation channel)
- INPP5J (inositol polyphosphate-5-phosphatase J)
- SH2B3 (SH2B adaptor protein 3)
- TSPAN5 (tetraspanin 5)
- MBTD1 (mbt domain containing 1)
- MAPK12 (mitogen-activated protein kinase 12)
- CDK3 (cyclin dependent kinase 3)
- KCNK12 (potassium two pore domain channel subfamily K member 12)
- SENP7 (SUMO specific peptidase 7)
- NR1D2 (nuclear receptor subfamily 1 group D member 2)
- A2M (alpha-2-macroglobulin)
- RAB30 (RAB30, member RAS oncogene family)
- STK16 (serine/threonine kinase 16)
- KANSL1L (KAT8 regulatory NSL complex subunit 1 like)
- METTL16 (methyltransferase 16, RNA N6-adenosine)
- GBP2 (guanylate binding protein 2)
- CLCF1 (cardiotrophin like cytokine factor 1)
- GPR143 (G protein-coupled receptor 143)
- TRIM36 (tripartite motif containing 36)
- MACF1 (microtubule actin crosslinking factor 1)
- ZNF324 (zinc finger protein 324)
- UBQLN4 (ubiquilin 4)
- H3C6 (H3 clustered histone 6)
- PDE12 (phosphodiesterase 12)
- GLRA1 (glycine receptor alpha 1)
- PCOTH (prostate and testis expressed opposite C1QTNF9B and MIPEP)
- SAYSD1 (SAYSVFN motif domain containing 1)
- SLC12A5 (solute carrier family 12 member 5)
- NOD1 (nucleotide binding oligomerization domain containing 1)
- LOC100286895 (cell division cycle 27 homolog pseudogene)
- PHC1 (polyhomeotic homolog 1)
- MAGOHB (mago homolog B, exon junction complex subunit)
- HIRA (histone cell cycle regulator)
- SLC8B1 (solute carrier family 8 member B1)
- VEGFC (vascular endothelial growth factor C)
- DSE (dermatan sulfate epimerase)
- ZNF134 (zinc finger protein 134)
- ATP8B1 (ATPase phospholipid transporting 8B1)
- POLR1F (RNA polymerase I subunit F)
- CCP110 (centriolar coiled-coil protein 110)
- ARRB1 (arrestin beta 1)
- KLHL26 (kelch like family member 26)
- MYO1F (myosin IF)
- STAG3L1 (STAG3 cohesin complex component like 1 (pseudogene))
- N4BP3 (NEDD4 binding protein 3)
- TMEM53 (transmembrane protein 53)
- CCDC121 (coiled-coil domain containing 121)
- RPGRIP1L (RPGRIP1 like)
- ODAD2 (outer dynein arm docking complex subunit 2)
- ZC3H3 (zinc finger CCCH-type containing 3)
- H3C2 (H3 clustered histone 2)
- CFD (complement factor D)
- HERC5 (HECT and RLD domain containing E3 ubiquitin protein ligase 5)
- GPATCH2L (G-patch domain containing 2 like)
- ZNF586 (zinc finger protein 586)
- MICAL3 (microtubule associated monooxygenase, calponin and LIM domain containing 3)
